Organism: Homo sapiens
Source: Harmonizome dataset CMAP Signatures of Differentially Expressed Genes for Small Molecules
Set type: small molecule perturbation
Association: gene-small molecule associations by differential expression of gene following small molecule perturbation
Measurement: gene expression by microarray

Increased expression (100):
ABI2 ACTN2 ADORA3 AGBL3 ALDH1L1 ALOX12 ALPL APAF1 ARHGEF17 ARID4B ATP6V0A1 BAAT BSN C8orf44 CADM3 CCL11 CCL13 CDHR2 CEACAM3 CGA CHIA CIC CITED1 CLCA2 CLTC
CMAHP COL10A1 CRB1 CSF1 CSF1R CTSS CYBA CYP24A1 CYP2D6 CYTH4 DRD2 EPS8L1 ERP44 FGFR2 GFI1 GGT1 GRIP2 H2BC15 HAVCR1 HCP5 HEXIM1 HS6ST1 ICA1 IGF1R IL32
KCNA3 KCNAB1 KCNC3 KIF25 KLHL11 LINC00472 LLPH LRCH4 LTBP4 MADCAM1 MAGI2 MAPK8IP3 MIR9-1HG MLANA MTSS1 MUC5B OCLM OSBPL7 PADI2 PDE6B PGGHG PNMA3 POU3F1 PRAMEF12 PROX1
PTAFR RAB6A RGS12 RPS14 RPS4Y1 SEMA4F SERPINB9 SKIL SLC12A4 SLC24A1 SLN SORBS2 SOX10 SPHK2 SPTBN1 TBC1D2 TCL6 THY1 TNN TPM1 TPP1 TRIM29 TTC12 UBR4 WNT8B

Decreased expression (99):
IFIT3 OSMR CHRM3 ABCA3 ZNF334 HOXC5 PSORS1C1 C14orf93 ERO1B ZNF749 MACF1 DRC8 ANXA2P1 MBTD1 GRAMD4 KLHL25 KLF13 PLEKHG6 ZNF76 UGGT2 ADGRG6 FAIM PICK1 VGF ERN2
PREX2 TRPV1 ZNF222 HMG20A CCNO SLC12A8 ARID4A FBXL7 IL12A TBL1XR1 VCPIP1 PTPRE TMEM38B APOBEC2 MMP13 OR7E156P CD82 LRRC37A4P MRM1 ZBTB33 CDK3 LIPG ECM2 MAPK12 DGCR11
SMR3A ZNF701 ZNF639 ANKH EDIL3 WDR33 TCEAL2 KDM7A GNG7 C1orf54 GNG3 ITGA10 JAK2 CLCN6 CBS LHPP LMO2 BTC ERCC4 PMCHL1 CLSTN3 PELI1 SUV39H2 PDE12 LIMD2
MAP3K7CL RNF43 AFF4 ETS1 TUBB2B PENK B3GNT2 EML4 GRTP1 HSPA1L TMEM209 LATS1 TMEM53 H2AC15 EPHX2 CCNK CLDN1 GABRB2 AMDHD2 HNRNPA3P1 TGIF1 SLC20A2 CYP2J2 USP19

Gene list: homosalate-3797
